Perturbed factor: Dmrt1 (DataSet_11_029)
Species: Mus musculus
Database: KnockTF
Method: differential expression after knockdown or knockout of a transcription factor or cofactor; direction is not given

Most changed genes, in the source's order (200):
Otx2 Svs4 L1td1 Svopl Zic3 Dntt Cdhr1 Trh Islr2 Efcab3 Mep1b Dmrt1 Tdh Gzma Dpep3 Adtrp Ces1c Prap1 Pcp4 Rrad Drc1 Lhx1 Pdzk1 Cfap263 Nlrc5
Rph3a Gdf3 Eras Prss45 Asb17 Cripto Nme8 Slc13a2 Ldhc Eomes Nlrp4f Nanog Khdc3 Pnma5 Hsd17b2 Pnliprp2 Skor1 Dscaml1 Krt27 Cd2 Col22a1 Ceacam10 Tmem232 Baiap3 Lypd4
Ap3b2 C3 Sohlh2 Esrrb Mcf2 Foxa1 Tdrd9 Tekt1 Aass Ccl6 Pou3f1 Scn11a Lrrc27 Myl10 Rspo4 Crtam Nutm1 Foxq1 Sh3gl2 Apba2 Sox2 Crabp2 4930486L24Rik Sox3 Pitx2
Ucma Prdm14 Usp17la Cfap144 Mei4 Shox2 Hesx1 Lefty1 Sag Vwf Irgm1 Piwil1 Pacrg Ascl2 Cdh1 Myo5c Oas3 Cldn23 Krt25 Vrtn Afp Clgn Klrb1a Slc38a5 Nrip3
Ooep A330033J07Rik Fabp9 Foxd1 Abcd2 Syn2 Tox2 Fshr Tcl1 Prkcq Nodal Akap4 Abca13 Calca Slc27a2 Fbxo15 Tmc5 Syce1l Nr5a2 Tor3a Trpc1 Gjb3 Aurkc Myl1 Crygs
Liat1 Gbp3 Rsph9 Brdt Dmrt3 Cbr3 Adipoq Scgn Nlrp10 Col9a1 Wif1 Kndc1 Elovl2 Pabpc1l Tsx Cidea Chrnb4 H2-Aa Mup3 Gabrr1 L1cam Hydin Tmem217 Mybphl Irf6
Th Gzmk Cln3 Glb1l3 Serpina5 Tmem154 Il1r2 Tox Prg2 Cldn8 Ca6 Zic5 Foxf1 Krt23 Mocos Gm11346 Dnajb13 Ptcra Plcg2 Ddx43 Pla2g4e Plekhb1 Bcl11a Rpl3l Ppp2r2c
Kdm1b Cyp2c55 Aspa Dnmt3b Ccdc40 Hrh1 Rasgrp1 Cd177 Rnf43 Sh2d5 6430710C18Rik Dppa5a Jakmip2 Nphs1 Slc7a3 Tnnc2 Egr2 Neb Zic2 Ly75 Popdc3 Prx Nxf2 Rassf6 Ear1
